EHF (DataSet_01_147)
Homo sapiens, KnockTF

Method: differential expression after knockdown or knockout of a transcription factor or cofactor; direction is not given

Most changed genes, in the source's order (500):
MIR10B, MMP12, CRIPTO, TNFSF18, ZNF847P, PDZK1IP1, EHF, IL19, POSTN, SPRR2B, SERPINA3, CRABP2, TNIP3, SPRR2D, MIR302A, S100A7A, IGFBP3, ALOX5AP, MIR302B, ALOX5, MACC1, MGAM, MT1H, CXCL14, TNFRSF9,
FBXW10, SLITRK6, CHI3L2, SAA1, FBXW10B, MIR106A, RND1, MT1M, EPHX3, PLAT, ZNF750, SLC7A8, RNASE12, NDRG2, CPM, PGLYRP3, BPGM, SAA2, MIR1-2, S100A7, TMEM171, CCNA1, GULP1, FUT2, MIR135A2,
SERPINI1, KMO, OR5P2, PRSS22, SERPINB4, IGFL1, NDRG4, TMPRSS11D, CCL20, GPX2, STC1, CLDN17, SGPP2, OCLN, NECTIN4, FOXN1, MIR517C, FRK, SEMA3B, CARD17P, ADAM28, GRHL1, S100P, TFPI2, VWC2L,
TMPRSS11E, TPK1, LPXN, SERPINB3, GBP2, SPRR2A, EDN1, THBS2, RPTN, KRT34, CRYAB, ABCC2, ABI3BP, CXCL16, UGT2B17, FGFR3, HEPHL1, HADH, EPCAM, TENT5B, SIPA1L2, BCL2A1, TPRG1, SLC30A1, SLC2A12,
DENND1B, DKK4, COXFA4L3, DUSP6, LCN2, LGALS9, CD1B, ANKRD22, IL33, KLHL15, CMTM4, SPDYA, LYN, WFDC12, SYT11, KDR, AMIGO2, HRNR, OVOL1, ADAMTS9, BMP4, LIPH, MME, OR5P3, ACER2,
S100A12, ARSI, NCCRP1, PSG4, NOTCH3, MAL, FOXA2, FLI1, SALL4, SLC36A1, ZNF781, RBM47, RHCG, TAGLN3, KRT80, TTC9, KRT75, CKB, PID1, NNMT, MMP10, MAP2, SLC4A11, ATP1B1, DCN,
MUC1, SERPINB13, NEK7, RASGRP3, SAMD12, COL8A1, MAOA, MCHR1, KRT23, CLDN7, ETV1, ARRDC3, TNFAIP6, RASSF5, ZNF185, CRYGD, TFPI, XDH, DCDC2, SUMO1P3, LYRM7, FMO3, MYH1, CYP1A1, CCL4,
WFDC5, PSG9, GLRX, CCL5, RASGRP1, OR5K1, OVCH2, LRRN1, THY1, NHEJ1, PNLIPRP3, PAQR9, NCALD, FOXE1, AQP3, KLK6, SDCBP2, DSC2, FBLN7, GRIA3, VNN1, MIRLET7C, SCEL, MGAT4A, ETV5,
VEGFD, CFLAR, DOCK11, PSG3, TRIM16, SERPINE2, TM4SF19, MUC21, ACTG2, LY6D, DAPK1, ATF3, CCNE2, PPP4R2, SULT1B1, GPR68, PLA2G4E, KCNMA1, SULT2B1, CLDN4, CASP10, LDHC, PLCB4, C20orf203, BICC1,
TM4SF20, ADGRF1, SPOPL, DOP1B, ART3, OR9A2, RDH10, PI3, DDAH1, TDO2, SPAG9, GRHL3, GPCPD1, PGCKA1, MSMB, TASL, LOC284788, SLC41A2, HSPB8, CCBE1, NIBAN1, CCDC146, TLR2, CES1P1, COPS7A,
SLC13A5, OLFML3, PGLYRP4, SULF2, RPSAP52, ADH1B, GJB6, DSG1, ANKRD18A, EPHA5, ITGB8, ODC1, MSRB3, TSLP, TDG, FN1, HIPK3, SYT1, VGLL1, MCUB, VWA5A, MYO3B, LEP, CCDC68, NCF2,
METRNL, KLK9, SCG5, HOXA11, MYO5B, L1CAM, ZSCAN16, SLC10A6, PTPMT1, SPRR3, LOC286359, PXT1, SNCA, PKP1, ERMP1, LIPI, RHOBTB2, ZNF165, BLNK, GABRE, DNM3, FRRS1, SPOCD1, TXNRD1, SDC2,
CCDC80, TMEM217, SGIP1, RPS6KA5, SELPLG, HMCN1, SLC8A3, OR5H2, PHGDH, NBEAL2, APOD, G0S2, DPYSL2, SLAMF7, ANKRD45, MRGPRD, RASGRF2, IL7R, B3GNT3, KLRC2, KLK5, RIBC2, IL23A, CYSLTR2, GNG11,
CLEC6A, APOBEC3A, LZTFL1, CRISP3, GGT6, MUC20, TLL2, OR1F2P, CYBRD1, GYPA, GRIN2A, RNF152, GOPC, CCN1, MIR218-1, ZNF552, TRIM16L, PDE2A, DENND3, PBOV1, IKZF2, KLK11, KLK8, ZSCAN5B, SLC16A4,
COL12A1, COBLL1, ACP3, RFXAP, DCLK1, TMEM45B, SERPINB7, RNASE7, GLIPR2, S100A9, CD244, DUSP4, MIR183, PMAIP1, TMEM144, JAG1, FIBIN, PYGB, CCL28, CES1, CATSPERB, KLHL2, CTSS, KLF4, C3orf49,
CREB5, NAV3, CLRN3, MS4A1, PGM2L1, ARHGEF3, H4C8, MMP28, PSG2, MAPK10, DIAPH3, NAALADL2, FAM99A, VEGFC, CD48, CLIC5, PPARD, ZP4, CD226, FABP6, MIR155HG, LARGE2, KLK7, SLAMF8, CA2,
ATL3, SPINK7, EREG, GPR31, FBXL13, CLCN5, POLB, MET, SLC26A7, ESRP2, NID1, TPST1, CEACAM6, PCDH18, MKRN3, PNMT, PIK3C2B, KPNA5, KRTAP2-4, BHLHE40, KCNK10, FMOD, SLC6A15, GC, CLTRN,
ZDHHC21, LYZL6, EPHA4, MIRLET7F2, EVI2B, CETN1, SPRY4, DGKB, DSEL, ZNF702P, IL13RA2, P3H2, MIR215, TBC1D2B, TMEM79, CALHM5, SLC16A7, WDR93, SAR1B, SDC4, MIR646HG, LOX, SPINK14, H19, KCNJ2,
SI, OR10A6, PALM3, TNFSF10, FSD1, MTNR1B, CYLD, GCNT2, CHRM5, AIM2, CD34, GDPD3, ROR1, GRIN1, SPRED1, KIF16B, ASB2, LIX1, DUOXA1, SNORA2A, TGM3, FADS1, LRRC8B, EXOC6, IL1RN,
ARL4C, CLEC12B, RAB4A, THBD, TMEM267, SNORD25, KRTAP2-1, APBB1, ATP8B1, PPP1R12B, MYO5C, IL1R2, SULF1, YPEL1, KNG1, CCDC73, LILRA3, OR10A3, MALL, KLKP1, GSDMC, PTGFR, RAB11FIP1, TMEM204, CCDC136
